Organism: Homo sapiens
Source: Enrichr library LINCS L1000 Chem Pert
Set type: genes differentially expressed after treatment with a drug or compound
Resource: https://clue.io/

Up-regulated or higher (166):
ABAT, ABHD4, ABLIM1, ACKR3, AHCYL1, AKR1C1, AKR1C2, ALDH2, ALOX5, AMOTL2, ANXA9, ARID5B, ASS1, ATF3, BAMBI, BCAM, BCL3, BLVRB, BST2, C5AR1, CAP2, CAPN1, CBLB, CCL20, CCNG2,
CD24, CD55, CDKN1C, CEBPD, CFB, CITED2, CLIC3, COLEC12, CRABP2, CRYAB, CSRP2, CTSH, CXCL2, CYB5A, CYP4B1, DAAM1, DAPK1, DHCR24, DHRS2, DMXL1, DNAJB2, DUSP1, EFEMP1, EFNA1, EPAS1,
EPHX1, F13A1, FABP4, FBLN1, FILIP1L, FKBP1B, FOLR1, FOSL2, FOXO1, FOXO4, FSTL3, FYN, GADD45A, GATA3, GJA1, GPC1, GPRC5B, GSTT1, HCFC1R1, HLA-DQA1, HLA-DQB1, HMG20B, HMGCS1, HOMER2, HSPB8,
ICAM1, ID4, IGFBP3, IL1R1, ITGAV, JCHAIN, KRT8, LAPTM4B, LBH, LDLR, LDOC1, LEPROT, LIMCH1, LOX, MAGEA3, MAGEA6, MAGED1, MAGED2, MBNL2, MME, MMP19, MSMO1, MUC1, MX2, MYL9,
MYLK, NEDD9, NEU1, NFKBIA, NNMT, NTS, NUPR1, NXN, OPN3, OSBPL9, OXTR, P3H2, PALLD, PBXIP1, PDGFC, PDLIM1, PIEZO2, PLEKHA5, PLXNB2, PNRC1, PPL, PRKCI, PROS1, PRSS21, PSG5,
PXDC1, QPRT, RARRES2, RBPMS, RETREG1, RHOB, RHOQ, SCGB1D2, SCNN1A, SELENBP1, SELENOP, SERPINB9, SERPINF1, SLC1A1, SLC2A3, SLC34A2, SLC7A11, SLPI, SOX4, SPINT1, SPON2, ST6GALNAC2, STAT3, SULT1A1, TAGLN,
TBC1D9, TGFBR3, THBS2, TNNC1, TNS3, TPD52L1, TPM1, TPM2, TRIM16, TUSC3, UPK3B, WASHC4, WNT5A, YPEL5, ZC3H12A, ZFP36

Down-regulated or lower (132):
- PNP (purine nucleoside phosphorylase)
- FABP5 (fatty acid binding protein 5)
- UBR7 (ubiquitin protein ligase E3 component n-recognin 7)
- CCND1 (cyclin D1)
- CD44 (CD44 molecule (IN blood group))
- MMP1 (matrix metallopeptidase 1)
- ICMT (isoprenylcysteine carboxyl methyltransferase)
- H4C3 (H4 clustered histone 3)
- EXO1 (exonuclease 1)
- HELLS (helicase, lymphoid specific)
- POLE2 (DNA polymerase epsilon 2, accessory subunit)
- KIF15 (kinesin family member 15)
- GINS2 (GINS complex subunit 2)
- RGS4 (regulator of G protein signaling 4)
- PTGS2 (prostaglandin-endoperoxide synthase 2)
- CDCP1 (CUB domain containing protein 1)
- PHLDA1 (pleckstrin homology like domain family A member 1)
- CDK1 (cyclin dependent kinase 1)
- SLC43A3 (solute carrier family 43 member 3)
- DSCC1 (DNA replication and sister chromatid cohesion 1)
- CA2 (carbonic anhydrase 2)
- EREG (epiregulin)
- PLAU (plasminogen activator, urokinase)
- TYMS (thymidylate synthetase)
- HMGA1 (high mobility group AT-hook 1)
- MYBL2 (MYB proto-oncogene like 2)
- PLAT (plasminogen activator, tissue type)
- MCM10 (minichromosome maintenance 10 replication initiation factor)
- UBE2S (ubiquitin conjugating enzyme E2 S)
- NCAPG2 (non-SMC condensin II complex subunit G2)
- TOP2A (DNA topoisomerase II alpha)
- CDC6 (cell division cycle 6)
- DTL (denticleless E3 ubiquitin protein ligase adapter)
- GINS1 (GINS complex subunit 1)
- BLM (BLM RecQ like helicase)
- ZWINT (ZW10 interacting kinetochore protein)
- RAD51 (RAD51 recombinase)
- ANP32E (acidic nuclear phosphoprotein 32 family member E)
- DUSP4 (dual specificity phosphatase 4)
- NT5E (5'-nucleotidase ecto)
- MCM2 (minichromosome maintenance complex component 2)
- ADRB2 (adrenoceptor beta 2)
- CKLF (chemokine like factor)
- DNMBP (dynamin binding protein)
- IL13RA2 (interleukin 13 receptor subunit alpha 2)
- CCNF (cyclin F)
- EPCAM (epithelial cell adhesion molecule)
- MKI67 (marker of proliferation Ki-67)
- G3BP1 (G3BP stress granule assembly factor 1)
- ETV5 (ETS variant transcription factor 5)
- TESC (tescalcin)
- SOX9 (SRY-box transcription factor 9)
- HSPH1 (heat shock protein family H (Hsp110) member 1)
- ATAD2 (ATPase family AAA domain containing 2)
- VDAC3 (voltage dependent anion channel 3)
- MCM5 (minichromosome maintenance complex component 5)
- S100B (S100 calcium binding protein B)
- AURKB (aurora kinase B)
- GTPBP8 (GTP binding protein 8)
- COL9A3 (collagen type IX alpha 3 chain)
- UNG (uracil DNA glycosylase)
- SLC20A1 (solute carrier family 20 member 1)
- FANCI (FA complementation group I)
- NDC80 (NDC80 kinetochore complex component)
- CDC25A (cell division cycle 25A)
- RANBP1 (RAN binding protein 1)
- USP1 (ubiquitin specific peptidase 1)
- MTHFD1 (methylenetetrahydrofolate dehydrogenase, cyclohydrolase and formyltetrahydrofolate synthetase 1)
- MUC5B (mucin 5B, oligomeric mucus/gel-forming)
- CDCA4 (cell division cycle associated 4)
- STEAP1 (STEAP family member 1)
- SERPINE2 (serpin family E member 2)
- LIG1 (DNA ligase 1)
- PRSS3 (serine protease 3)
- PDE4B (phosphodiesterase 4B)
- MELK (maternal embryonic leucine zipper kinase)
- PCSK1 (proprotein convertase subtilisin/kexin type 1)
- FOSL1 (FOS like 1, AP-1 transcription factor subunit)
- CSE1L (chromosome segregation 1 like)
- RRM2 (ribonucleotide reductase regulatory subunit M2)
- SPRY4 (sprouty RTK signaling antagonist 4)
- FEN1 (flap structure-specific endonuclease 1)
- CHEK2 (checkpoint kinase 2)
- CHI3L1 (chitinase 3 like 1)
- TSPAN8 (tetraspanin 8)
- ETV1 (ETS variant transcription factor 1)
- PRC1 (protein regulator of cytokinesis 1)
- H2AX (H2A.X variant histone)
- NETO2 (neuropilin and tolloid like 2)
- HSPD1 (heat shock protein family D (Hsp60) member 1)
- SUV39H1 (SUV39H1 histone lysine methyltransferase)
- MCM7 (minichromosome maintenance complex component 7)
- DUSP6 (dual specificity phosphatase 6)
- STX1A (syntaxin 1A)
- NET1 (neuroepithelial cell transforming 1)
- MYO10 (myosin X)
- PRIM1 (DNA primase subunit 1)
- MCM3 (minichromosome maintenance complex component 3)
- HMGA2 (high mobility group AT-hook 2)
- SPRY2 (sprouty RTK signaling antagonist 2)
- HMGB1 (high mobility group box 1)
- CALM1 (calmodulin 1)
- CDC45 (cell division cycle 45)
- CDKN2C (cyclin dependent kinase inhibitor 2C)
- RFC4 (replication factor C subunit 4)
- PHLDA2 (pleckstrin homology like domain family A member 2)
- DKK1 (dickkopf Wnt signaling pathway inhibitor 1)
- DBF4 (DBF4-CDC7 kinase regulatory subunit)
- CDC7 (cell division cycle 7)
- HOXA10 (homeobox A10)
- PTPRN2 (protein tyrosine phosphatase receptor type N2)
- RFC2 (replication factor C subunit 2)
- DHFR (dihydrofolate reductase)
- CBR3 (carbonyl reductase 3)
- MCM6 (minichromosome maintenance complex component 6)
- RFC5 (replication factor C subunit 5)
- PCNA (proliferating cell nuclear antigen)
- HES1 (hes family bHLH transcription factor 1)
- DNAJC9 (DnaJ heat shock protein family (Hsp40) member C9)
- MCM4 (minichromosome maintenance complex component 4)
- MALL (mal, T cell differentiation protein like)
- CCNE2 (cyclin E2)
- SHCBP1 (SHC binding and spindle associated 1)
- FXYD2 (FXYD domain containing ion transport regulator 2)
- RRM1 (ribonucleotide reductase catalytic subunit M1)
- FABP7 (fatty acid binding protein 7)
- ASF1B (anti-silencing function 1B histone chaperone)
- NPM3 (nucleophosmin/nucleoplasmin 3)
- TIPIN (TIMELESS interacting protein)
- AGPAT5 (1-acylglycerol-3-phosphate O-acyltransferase 5)
- TMEM97 (transmembrane protein 97)
- PCLAF (PCNA clamp associated factor)

Gene set: LJP005 MDAMB231 24H-PD-0325901-3.33
